Clozapine-95 mg/kg in CMC-Rat-Heart-5d
Rattus norvegicus, Enrichr library DrugMatrix

Set type: genes differentially expressed in rat or human cells and tissues after a compound
Resource: https://ntp.niehs.nih.gov/drugmatrix/

Up-regulated or higher (278):
Atp5f1a, Uba3, Ppfibp1, Capn3, Cct2, Cox8b, Fyttd1, Tpm1, Zfand6, Nptn, Tspan12, Carhsp1, Nnt, Rps8, Mphosph8, Hmgb1, Bola1, Ndufb5, Abhd8, Mrps35, Ubl3, Cul3, Ddit4l, Trak1, Ndufa10l1,
Rnase4, Gpc1, Nek9, Perp, Mllt10, Zdhhc4, Hspa5, Oip5-as1, Tcp11l2, Fahd2a, Eif3h, Rbis, Acat1, Tmem11, Kgd4, Afg3l2, Ap2m1, Adora3, Tsen34, Cops9, Coa5, Mdh2, Cox5a, Psmb4, Prodh1,
Mrps5, Gbe1, Hspa8, Ankrd13c, Uqcrh, Gspt1, Rpl32, Zc3h15-ps3, Pik3ip1, Mtx2, Alas1, Klf9, Klc1, Nptxr, Fam76a, Dmac2, Cyb5b, Vdac3, Ivd, Irf2bpl, Adprhl1, Arl5a, Anapc5, Tle5, Prpf38b,
Fbxw5, Aldh6a1, Bpnt1, Ldaf1, Vegfa, Lgalsl, Tmem50a, Acot13, Rsl1d1, Cep19, Ankrd10, Cxxc5, Timm8a1, Asb8, Memo1, Nfe2l2, Mrfap1, Ankmy2, Chmp5, Mrps30, Rps11, Eif5b-ps1, Prdx1, Pdp1, Rps3a,
Actn2, Lypla1, Rapgef5, Mdh1, Arl2bp, Gclm, Pgap6, Pts, Fmc1, Hdip1, Psenen, Tcp1, LOC690109, Rps17, Ikzf5, Rbpms2, Sesn1, Ddx50, Herpud1, Nexn, Hrg, Nr1d2, Mrps7, Bud31, Nrbp2,
Hadhb, Emc2, Fh, Use1, Cav1, Usp14, Tgoln2, Kcna2, Hikeshi, Plaat3, Lrpprc, Dlat, Prickle1, Ccl6, Ltap1, Etfb, Asic3, Retreg1, Chchd3, Ryk, Cmbl, Rbbp6, Slc25a3, Sdcbp, Uqcrc2,
Chpt1, Sorbs1, Wdr77, Atp1b1, Pln, Rpl35a, Slc4a1ap, Trim63, RGD1561181, Ip6k1, Rab6a, Cdv3l1, RT1-DMb, Ndufb7, Ptp4a3, Snx33, Gpcpd1, Rps6, Atp2b1, Son, Suclg1, Tmem204, Nomo1, Pitpnb, Ugp2,
Egln1, Rpl23, Rbm39, Pgp, Glod5, Dsp, Bhlhe41, Tomm20, Itga7, Pmpca, C1qbp, Bri3, Pecr, Mrpl27, Pnpla2, Emc3, Nme2, Ndufs7, Hprt1, Ddi2, Ptpn11, Mmp2, Shmt2, Tnni3, Snrnp200,
Mpc1, Ndufb11, Mrps28, Ttc7b, Auh, Pde4dip, Scp2, Cep85, Vdac2, Myl3, Ube2b, Dync1li2, Ppp1cb, Eif5, Cs, Ndufs6, Pacc1, Usp28, Psma2, Urod, Trappc13, Trak2, Rere, Idh3g, Arl8b,
Fam162a, Fdft1, Lgals3, Ckm, Pcca, Slc25a30, Ndufs2, Acss2, Atp5mf, Ybx3, Akap17a, Mtmr2, Fundc1, Mif, Zfp638, Dlc1, Commd8, Mfn1, Ndufv2, Ybx1, Bckdhb, Hypk, Amfr, Katnbl1, Cd63,
HIAT1, Nisch, Stard7, Pxmp2, Ldhal1, Clic5, Ddc, Jade1, Dlg1, Mavs, Glul, Mybpc3, Tacr1, Adsl, Ctnnal1, Ccng1, Mat2b, Tln2, Ivns1abp, Inhbe, Luc7l2, Ywhae, Hbs1l, Zfp36l2, Popdc2,
Ndufb8, Pole4, Rps7-ps20

Down-regulated or lower (322):
Col6a3, Lamtor1, Eef2, Tmem82, Cfl1, Isca1, Tgm2, Got2, Lamb2, Ehd2, Selenow, Ccnd2, Sema6a, Csrp3, Nrep, Mbd3, Hhatl, Jup, Mfge8, Rhoa, Prkag1, Ndrg4, Echs1, Rpl6, Dot1l,
Raly, Rock2, Tmem14c, Cavin3, Ppp2ca, Pgam1, Csrp1, Lrrc4b, Bmal1, Arf4, Mlycd, Ltbp4, Plat, Tcf4, Gask1b, Araf, Rgs5, Anxa1, Rnf7, Mfap5, Lmod2, Brd2, Rhoc, Adam15, Lynx1,
Fhl1, Hip1r, Snw1, Miga2, Ywhah, Cbx6, Ptgis, Cox7a2l, Macrod1, Zfp36l1, Stmn1, Pmvk, Hspb6, Fitm1, Sod1, Casq1, Ramp2, Rab11b, Maf1, Casq2, Hipk2, Ctsh, Cdc42, Eln, Ccn2,
Rpsa, Dcn, Col5a1, Hspe1, Fhl2, Mlip, Ndufb10, Prph, RT1-Da, Rps10, Igfbp5, Klhl41, Eif2s1, Glrx3, Sdhb, Rab3a, Tppp3, Nfib, Ldha, Ehd4, Mrps24, Cd74, Akt1, Phlda3, Rtn1,
Il2rg, Hadh, Cd36, Htra1, Snapin, Bola3, Bsg, Gda, Tubb5, Col6a1, Anxa2, Pdlim4, Ldb3, Phpt1, Rtl8a, Ndufaf8, Pabir1, Rps15, Dynll1, Ndufa3, Smad5, Atp5mc2, Phospho1, Fblim1, Rpl10a,
Mmp15, H1f0, Srsf5, Ppp1r18, Col4a5, Baiap2, Ppif, Myadm, Phldb1, Cidea, Necap1, Sln, Tagln2, Ahdc1, Rnf114, Tpm2, Adamts1, Rela, Arap1, Sec11a, Chmp6, Tmem256, Abi3bp, Atp5mc3, Postn,
Acta2, Xirp1, Napa, Popdc1, Mrps16, Mgat3, Mims1, Slc48a1, Acadm, Atp5mc1, Tnnt2, Vegfb, Cavin1, Pfdn1, Amhr2, Copa, Rpl10, Timm17a, Cdk19, Dyrk2, Armcx3, Ldhb, Rps20, Ccdc80, Crat,
Igfbp6, Tyrobp, Sorbs2, Maged2, Kiaa1191, Tpt1, Gja1, Kmt2b, Dram2, Ppp1r3c, Kcnt1, G0s2, Map1a, Anxa5, Oxa1l, Clpx, Ppp2r1b, Cryab, Btf3, Ctbp1, Psmb7, Rrad, Obscn, Psmb3, Hcfc1r1,
Plec, Rpl39, Cpt2, Psma1, Tagln, Smtn, Lgals3bp, Sert1, Iqsec2, Tsc22d1, Cope, Cavin2, Rack1, Swi5, Gpx3, Fth1, Sparc, Pdlim3, Pdia3, Sgta, Arf5, Esam, Plpp3, Col5a3, Canx,
Tuba1b, Lmcd1, Btg2, Cdkn1a, Tnfrsf12a, Psmd3, Atp5f1d, Alas2, Atp5pb, Kank1, Stx17, Tfrc, Itm2c, Mylk3, Shank3, Dennd5a, Pacsin2, Hspb8, Hk1, Ptgr2, Btbd1, Acta1, Agrn, Slc25a20, Pkdcc,
Tubb4b, Copg1, Usp5, Plaa, Nap1l4, Hmga2, Pcsk6, Babam2, Stat3, Rxrg, Loxl1, Csde1, Pdk4, Akr1b1, Acaa2, Pcolce, Palm2akap2, Flna, Atf3, Slpi, Churc1, Col4a1, Efnb3, Mpst, Depp1,
Hopx, Ucp2, Fos, Sparcl1, Tpm4, Msrb1, Chst10, Psme1, Tjp1, Arid2, Mrpl28, Txnip, Abra, Prr13, Apoo, Acadl, Fkbp1a, Mgll, Clu, Vim, Zeb1, Htra3, Pfkm, Tmed9, Tsc22d4,
Igfbp3, Atp5po, Slc4a3, Selenof, Trpc4ap, Hand1, Acads, Acsl1, Id3, Phlda1, Mrpl17, Itgb1bp2, Pmp22, Lrrfip2, Kcnk3, Pkp2, Klf4, Txn1, Pgk1, S100a1, Enc1, Tln1
